# LJP008 HCC515 24H-pracinostat-3.33

Organism: Homo sapiens
Source: Enrichr library LINCS L1000 Chem Pert
Set type: genes differentially expressed after treatment with a drug or compound
Resource: https://clue.io/

Up-regulated or higher (135):
- GET1 (guided entry of tail-anchored proteins factor 1)
- PNMA2 (PNMA family member 2)
- HMOX1 (heme oxygenase 1)
- CLDND1 (claudin domain containing 1)
- FHOD3 (formin homology 2 domain containing 3)
- CYFIP2 (cytoplasmic FMR1 interacting protein 2)
- RAB31 (RAB31, member RAS oncogene family)
- GRN (granulin precursor)
- TCTA (T cell leukemia translocation altered)
- REEP1 (receptor accessory protein 1)
- SST (somatostatin)
- HK1 (hexokinase 1)
- RETREG1 (reticulophagy regulator 1)
- SOCS2 (suppressor of cytokine signaling 2)
- MYO1B (myosin IB)
- TXNRD1 (thioredoxin reductase 1)
- SERPINB9 (serpin family B member 9)
- CTSA (cathepsin A)
- EDNRB (endothelin receptor type B)
- SMPDL3A (sphingomyelin phosphodiesterase acid like 3A)
- LEPROTL1 (leptin receptor overlapping transcript like 1)
- ATP6V1G1 (ATPase H+ transporting V1 subunit G1)
- INHBB (inhibin subunit beta B)
- MGST3 (microsomal glutathione S-transferase 3)
- ATP6V1A (ATPase H+ transporting V1 subunit A)
- CTSB (cathepsin B)
- ANO10 (anoctamin 10)
- NDRG1 (N-myc downstream regulated 1)
- LIPA (lipase A, lysosomal acid type)
- RRAGD (Ras related GTP binding D)
- RHOB (ras homolog family member B)
- HLTF (helicase like transcription factor)
- TIMP3 (TIMP metallopeptidase inhibitor 3)
- WASHC4 (WASH complex subunit 4)
- POPDC3 (popeye domain cAMP effector 3)
- HBB (hemoglobin subunit beta)
- RHOA (ras homolog family member A)
- SQSTM1 (sequestosome 1)
- PTN (pleiotrophin)
- DNAJB1 (DnaJ heat shock protein family (Hsp40) member B1)
- DUSP6 (dual specificity phosphatase 6)
- AKR1B1 (aldo-keto reductase family 1 member B)
- DEFB1 (defensin beta 1)
- PCMT1 (protein-L-isoaspartate (D-aspartate) O-methyltransferase)
- ACOT7 (acyl-CoA thioesterase 7)
- FOS (Fos proto-oncogene, AP-1 transcription factor subunit)
- RABAC1 (Rab acceptor 1)
- ASMTL (acetylserotonin O-methyltransferase like)
- KLHL24 (kelch like family member 24)
- PRAF2 (PRA1 domain family member 2)
- MXI1 (MAX interactor 1, dimerization protein)
- UBL5 (ubiquitin like 5)
- DPYSL2 (dihydropyrimidinase like 2)
- GM2A (ganglioside GM2 activator)
- TIPARP (TCDD inducible poly(ADP-ribose) polymerase)
- SC5D (sterol-C5-desaturase)
- ATP6V0E1 (ATPase H+ transporting V0 subunit e1)
- HPCAL1 (hippocalcin like 1)
- EPHA3 (EPH receptor A3)
- MAP1LC3B (microtubule associated protein 1 light chain 3 beta)
- PTPRG (protein tyrosine phosphatase receptor type G)
- PLAU (plasminogen activator, urokinase)
- ENPP1 (ectonucleotide pyrophosphatase/phosphodiesterase 1)
- NEU1 (neuraminidase 1)
- CSTB (cystatin B)
- GPR137B (G protein-coupled receptor 137B)
- LGMN (legumain)
- ISG15 (ISG15 ubiquitin like modifier)
- ATF3 (activating transcription factor 3)
- STXBP1 (syntaxin binding protein 1)
- DLD (dihydrolipoamide dehydrogenase)
- TPP1 (tripeptidyl peptidase 1)
- LPIN1 (lipin 1)
- ME1 (malic enzyme 1)
- ATP6V1D (ATPase H+ transporting V1 subunit D)
- SLC2A5 (solute carrier family 2 member 5)
- INHBA (inhibin subunit beta A)
- CDKN1A (cyclin dependent kinase inhibitor 1A)
- RAP1GAP (RAP1 GTPase activating protein)
- ARL8B (ARF like GTPase 8B)
- LAPTM4B (lysosomal protein transmembrane 4 beta)
- CALM1 (calmodulin 1)
- ENO2 (enolase 2)
- ASS1 (argininosuccinate synthase 1)
- NR3C1 (nuclear receptor subfamily 3 group C member 1)
- MSMO1 (methylsterol monooxygenase 1)
- ALDOC (aldolase, fructose-bisphosphate C)
- IFI6 (interferon alpha inducible protein 6)
- MXRA7 (matrix remodeling associated 7)
- WIPI1 (WD repeat domain, phosphoinositide interacting 1)
- TUBB2B (tubulin beta 2B class IIb)
- ACOT13 (acyl-CoA thioesterase 13)
- SYT1 (synaptotagmin 1)
- ID2 (inhibitor of DNA binding 2)
- QPCT (glutaminyl-peptide cyclotransferase)
- SPINK2 (serine peptidase inhibitor Kazal type 2)
- IDH1 (isocitrate dehydrogenase (NADP(+)) 1)
- CHGB (chromogranin B)
- PSAP (prosaposin)
- ICAM1 (intercellular adhesion molecule 1)
- TPST2 (tyrosylprotein sulfotransferase 2)
- ARHGAP29 (Rho GTPase activating protein 29)
- CYP1B1 (cytochrome P450 family 1 subfamily B member 1)
- H2AC6 (H2A clustered histone 6)
- PSME1 (proteasome activator subunit 1)
- MAN2B1 (mannosidase alpha class 2B member 1)
- IDS (iduronate 2-sulfatase)
- PLA2G15 (phospholipase A2 group XV)
- SULT1C2 (sulfotransferase family 1C member 2)
- VAT1 (vesicle amine transport 1)
- FOLR1 (folate receptor alpha)
- SH3BGRL3 (SH3 domain binding glutamate rich protein like 3)
- FKBP1B (FKBP prolyl isomerase 1B)
- CCN2 (cellular communication network factor 2)
- C19orf53 (chromosome 19 open reading frame 53)
- S100A14 (S100 calcium binding protein A14)
- GLRX (glutaredoxin)
- GABARAPL2 (GABA type A receptor associated protein like 2)
- OAT (ornithine aminotransferase)
- NCAM1 (neural cell adhesion molecule 1)
- YPEL5 (yippee like 5)
- CD47 (CD47 molecule)
- AAMDC (adipogenesis associated Mth938 domain containing)
- MAN1A1 (mannosidase alpha class 1A member 1)
- SCPEP1 (serine carboxypeptidase 1)
- PPP2R3C (protein phosphatase 2 regulatory subunit B''gamma)
- DUSP10 (dual specificity phosphatase 10)
- DNAJC6 (DnaJ heat shock protein family (Hsp40) member C6)
- GBP1 (guanylate binding protein 1)
- CHST15 (carbohydrate sulfotransferase 15)
- SKIC2 (SKI2 subunit of superkiller complex)
- PIK3R3 (phosphoinositide-3-kinase regulatory subunit 3)
- MME (membrane metalloendopeptidase)
- NPC1 (NPC intracellular cholesterol transporter 1)
- RGS4 (regulator of G protein signaling 4)

Down-regulated or lower (175):
ABCC4 ANP32A ANP32B ANP32E ANXA1 APOBEC3B ARHGDIA ASPM ATAD2 AUTS2 BIRC5 BUB1 C3 CALR CAPN1 CCL19 CCL2 CCNA2 CCNB2 CCND2 CDC20 CDC25A CDC25B CDC45 CDC6
CDCA8 CDK1 CDKN2A CDT1 CENPF CENPU CEP55 CKS1B CKS2 CLU COL4A1 COL4A2 COL4A5 COL4A6 COL9A3 CXCL14 CYBRD1 DAZAP1 DCK DCTD DEK DHFR DLK1 DMD DNAJC9
DST DTL ECT2 EIF5 EPCAM EREG ESPL1 EZH2 FANCI FBL FEN1 FOSL1 FOXM1 FST FZD10 GEMIN4 GINS1 GINS2 GTSE1 GUSBP11 H2AX HJURP HMGB1 HMGB2 HMMR
HNRNPD HOPX HSPA8 IGFBP4 IGFBP7 IGHD IGHM IGKC IGKV1-5 IGKV4-1 IGL IGLJ3 IGLL3P IGLV2-23 IGLV3-19 IL7R IRAK1 JCHAIN KIF11 KIF15 KIF18B KIF20A KIF4A KIT KLF4
KLK11 LMNB1 LOC100506168 LTF MAD2L1 MAFF MAPK13 MCM2 MCM3 MCM4 MCM5 MELK MGP MKI67 MUC1 MYB MYC MYOF NCAPH NFIB NFKBIA NIBAN1 NSD2 NUCKS1 PAICS
PALMD PBK PCLAF PCNA PGM1 PIP PLK1 POU2AF1 PRC1 PTMA RAB25 RACGAP1 RCN1 RFC3 RPIA RRM1 RRM2 SERPINA1 SFRP1 SIAH2 SMC2 SMC4 SNRPB SORL1 SPC25
SPRR1A SREK1 SRSF7 STMN1 SUV39H1 TACC3 TCF3 TFDP1 TFF3 TGFBR3 TK1 TLCD3A TLE1 TOP2A TP53 TPX2 TRIP13 TSPAN8 TYMS USP1 USP13 VAV3 XBP1 YKT6 ZWINT
